Gene set: lidocaine-4421
Species: Homo sapiens
Database: Harmonizome dataset CMAP Signatures of Differentially Expressed Genes for Small Molecules
Set type: small molecule perturbation
Association: gene-small molecule associations by differential expression of gene following small molecule perturbation
Measurement: gene expression by microarray

Increased expression (99):
ACOX2 ADAM5 AKAP1 ANO1 APP ARHGEF28 ASIC1 ASIC3 ATG10 BHMT2 BORCS6 CACNA1D CBX2 CD52 CEP41 COL6A1 COL8A2 COX6A2 CTNS DDX28 DENND3 DGCR8 DOK5 DYM ERO1B
FASLG FGD1 FGFR2 FHL1 GAS7 GM2A GNAT3 GNPTAB GPER1 GPR161 GRIK5 GRPR GSPT1 HAND1 HEMK1 HERC3 HEY2 HOXA11 IGLL3P IKZF1 IL21 ITPR2 KCNMB1 LAT2 LCOR
LIMK1 MAG MAPRE3 MDM2 METTL16 MLXIP NDRG2 NDUFA2 NPY OR1G1 OTULINL PARP11 PCBP3 PCDHA5 PDE3B PDE4DIP PHTF2 PKNOX1 PPARD PRKACA RBBP9 RHBDL1 RHBG RUNX1 SAMD4A
SECTM1 SLC14A1 SLC30A3 SLC35E2A SLC6A6 SLCO2A1 SNCAIP SOAT2 SPDEF ST3GAL4 STAB2 STK4 TECPR2 TMEM63A TNFRSF14 TPM3 TTC39A USP29 UTF1 VWA5A WAPL ZNF235 ZNF589 ZNF702P

Decreased expression (100):
- A2M (alpha-2-macroglobulin)
- ANKRD2 (ankyrin repeat domain 2)
- AP1S1 (adaptor related protein complex 1 subunit sigma 1)
- ARPIN (actin related protein 2/3 complex inhibitor)
- BAX (BCL2 associated X, apoptosis regulator)
- BICDL1 (BICD family like cargo adaptor 1)
- BTF3P11 (basic transcription factor 3 pseudogene 11)
- C10orf95 (chromosome 10 open reading frame 95)
- C1orf105 (chromosome 1 open reading frame 105)
- CACNA2D2 (calcium voltage-gated channel auxiliary subunit alpha2delta 2)
- CALCOCO1 (calcium binding and coiled-coil domain 1)
- CASZ1 (castor zinc finger 1)
- CBL (Cbl proto-oncogene)
- CCNO (cyclin O)
- CD79A (CD79a molecule)
- CDC42EP1 (CDC42 effector protein 1)
- CLIP4 (CAP-Gly domain containing linker protein family member 4)
- CNTNAP1 (contactin associated protein 1)
- CPNE7 (copine 7)
- CRYGC (crystallin gamma C)
- CXXC4 (CXXC finger protein 4)
- CYP7B1 (cytochrome P450 family 7 subfamily B member 1)
- DGKQ (diacylglycerol kinase theta)
- ELP6 (elongator acetyltransferase complex subunit 6)
- ERCC2 (ERCC excision repair 2, TFIIH core complex helicase subunit)
- FAAP24 (FA core complex associated protein 24)
- GAS2 (growth arrest specific 2)
- GCNT2 (glucosaminyl (N-acetyl) transferase 2 (I blood group))
- GINS4 (GINS complex subunit 4)
- GPC3 (glypican 3)
- GRM6 (glutamate metabotropic receptor 6)
- GUSBP3 (GUSB pseudogene 3)
- H2BC15 (H2B clustered histone 15)
- H3C7 (H3 clustered histone 7)
- HHAT (hedgehog acyltransferase)
- HIRA (histone cell cycle regulator)
- HMOX1 (heme oxygenase 1)
- HSD17B14 (hydroxysteroid 17-beta dehydrogenase 14)
- HTR1E (5-hydroxytryptamine receptor 1E)
- IFIT1 (interferon induced protein with tetratricopeptide repeats 1)
- IL1RAPL2 (interleukin 1 receptor accessory protein like 2)
- INPP5J (inositol polyphosphate-5-phosphatase J)
- IQSEC2 (IQ motif and Sec7 domain ArfGEF 2)
- ITIH2 (inter-alpha-trypsin inhibitor heavy chain 2)
- KLHL25 (kelch like family member 25)
- LOXL3 (lysyl oxidase like 3)
- LRRC37A3 (leucine rich repeat containing 37 member A3)
- MAOB (monoamine oxidase B)
- MAP1S (microtubule associated protein 1S)
- MAP3K6 (mitogen-activated protein kinase kinase kinase 6)
- MCTP1 (multiple C2 and transmembrane domain containing 1)
- MEGF6 (multiple EGF like domains 6)
- MMP15 (matrix metallopeptidase 15)
- MMP3 (matrix metallopeptidase 3)
- MNMIP1 (manchette microtubule inner protein 1)
- MUC3A (mucin 3A, cell surface associated)
- NEUROD1 (neuronal differentiation 1)
- NEUROD4 (neuronal differentiation 4)
- NHERF2 (NHERF family PDZ scaffold protein 2)
- NKX2-5 (NK2 homeobox 5)
- NKX3-2 (NK3 homeobox 2)
- NOTCH4 (notch receptor 4)
- NPR3 (natriuretic peptide receptor 3)
- NPY4R (neuropeptide Y receptor Y4)
- NXPE3 (neurexophilin and PC-esterase domain family member 3)
- NYNRIN (NYN domain and retroviral integrase containing)
- OR12D2 (olfactory receptor family 12 subfamily D member 2)
- PCDHB12 (protocadherin beta 12)
- PDE6B (phosphodiesterase 6B)
- PDZD2 (PDZ domain containing 2)
- PHOX2A (paired like homeobox 2A)
- PIP5K1A (phosphatidylinositol-4-phosphate 5-kinase type 1 alpha)
- PLPPR1 (phospholipid phosphatase related 1)
- PRRG4 (proline rich and Gla domain 4)
- RALGPS2 (Ral GEF with PH domain and SH3 binding motif 2)
- RBFOX1 (RNA binding fox-1 homolog 1)
- REM1 (RRAD and GEM like GTPase 1)
- ROBO3 (roundabout guidance receptor 3)
- RORC (RAR related orphan receptor C)
- RSPH14 (radial spoke head 14 homolog)
- SERPINI1 (serpin family I member 1)
- SLC9A5 (solute carrier family 9 member A5)
- SPINK2 (serine peptidase inhibitor Kazal type 2)
- SPTBN5 (spectrin beta, non-erythrocytic 5)
- TAOK1 (TAO kinase 1)
- TBL1Y (transducin beta like 1 Y-linked)
- TEP1 (telomerase associated protein 1)
- TIMM50 (translocase of inner mitochondrial membrane 50)
- TNNI3 (troponin I3, cardiac type)
- TPSG1 (tryptase gamma 1)
- TRPV6 (transient receptor potential cation channel subfamily V member 6)
- TSGA10 (testis specific 10)
- UPP1 (uridine phosphorylase 1)
- VIM (vimentin)
- WDR33 (WD repeat domain 33)
- WFDC2 (WAP four-disulfide core domain 2)
- XDH (xanthine dehydrogenase)
- XYLT2 (xylosyltransferase 2)
- ZNF652 (zinc finger protein 652)
- ZNF721 (zinc finger protein 721)
